GSE92965 0 V 1 TAMOXIFEN MOUSE
Mus musculus, Enrichr library RummaGEO DrugPerturbations 2025

Study: GSE92965
Set type: genes differentially expressed after treatment with a drug or compound
Resource: https://rummageo.com/

Up-regulated or higher (921):
Aars1, Abca4, Abhd17b, Abracl, Acan, Acbd3, Aco1, Acot7, Acp1, Acsl4, Actb, Actg1, Actl6a, Actn1, Actr10, Actr2, Actr3, Adam10, Adam9, Adamts12, Adamts17, Adamts9, Adamtsl3, Adgrl2, Adss2,
Agfg1, Agpat5, Agps, Ak2, Alg10, Ammecr1, Anapc4, Angpt2, Ankib1, Ankrd13c, Ankrd28, Anxa1, Anxa2, Anxa5, Anxa6, Ap1s1, Ap2b1, Ap2m1, Ap3s1, Apaf1, Apex1, Api5, Apln, Aplp2, Arcn1,
Arf4, Arhgap11a, Arhgef26, Arhgef5, Arl1, Arl13b, Armcx2, Armcx4, Arpc2, Arpc3, Arpc4, Arpc5, Arrdc3, Arsi, Asns, Atl3, Atp1b3, Atp5f1b, Atp5if1, Atp5mc3, Atp5pb, Atp6v0a2, Atp6v1a, Atp6v1h, Atp7b,
Atp8b2, Atrn, Atxn10, Aurka, Azin1, B3glct, B3gnt3, B4galt3, Bag1, Bak1, Banf1, Baz1a, Bcl6b, Bean1, Bin1, Bltp2, Bltp3b, Bmp2, Bmp2k, Bpnt2, Brk1, Btbd10, Btf3, Bud31, Bzw1,
C1d, C1galt1, C1qtnf6, Ca13, Cacul1, Calm1, Calm2, Calm3, Calr, Calu, Canx, Capg, Caprin1, Capza1, Capza2, Capzb, Casp3, Casp8, Cav1, Cav2, Cavin3, Cbfb, Ccdc50, Ccdc88a, Ccn4,
Ccnb1, Ccnb2, Cct2, Cct3, Cct5, Cct6a, Cct7, Cct8, Cd109, Cd276, Cd34, Cd44, Cd93, Cda, Cdc20, Cdc25c, Cdc27, Cdc42, Cdc50a, Cdca4, Cdh5, Cdk1, Cdk14, Cdk16, Cdk17,
Cdk2ap1, Cdv3, Celf1, Cenpq, Cenpt, Cep170, Cep192, Cers2, Cfdp1, Cfl1, Cfl2, Cggbp1, Chrnb1, Chst1, Chsy1, Ckap4, Cks1b, Cks2, Clca2, Clcn5, Clic1, Clic4, Clock, Clptm1l, Cltc,
Cmpk1, Cnep1r1, Cnih1, Cnksr3, Cnn3, Cnot6, Cnot9, Col18a1, Col4a1, Col4a2, Col5a2, Colgalt1, Copa, Copb1, Copb2, Cops2, Cops4, Cops5, Copz1, Coro1c, Cotl1, Cox7b, Cpsf2, Cptp, Creld2,
Crhbp, Cript, Crk, Csgalnact1, Csnk1a1, Csnk1g3, Csrp1, Csrp2, Cstb, Cstf2, Ctsb, Cul3, Cwc15, Cxcr4, Cyb5b, Cyp51, Cyria, Cyrib, Dbf4, Dbi, Dclk2, Dcun1d5, Ddah1, Ddb1, Ddias,
Ddost, Ddx1, Ddx21, Degs1, Desi2, Dgkh, Dgkk, Disp2, Dnaaf9, Dnai7, Dnajb11, Dnajb6, Dock5, Dock8, Dpysl3, Dstn, Dync1i2, Dync1li1, Dynlt3, E2f1, E2f7, Eaf1, Ebna1bp2, Ecscr, Eda2r,
Edem1, Eef1a1, Eef1g, Egln3, Eif2ak4, Eif2s1, EIF2S3, Eif3a, Eif3m, Eif4ebp1, Eif4g1, Eif4g2, Eif5a, Eloc, Emp1, Enpp6, Eprs1, Erh, Erlin2, Ero1a, Esd, Etf1, Ets2, Etv4, Etv6,
Exoc1, Exoc3l4, Exoc5, Ezr, F2rl3, Fabp5, Fads2, Fads3, Fam120a, Fam124b, Fam167a, Fam167b, Fam78b, Fam91a1, Far1, Fblim1, Fbxw11, Fdps, Fhl3, Fkbp1a, Flnb, Flrt2, Fndc3b, Foxk2, Frmd4a,
Fscn1, Fstl1, Fyttd1, G2e3, Gabpb1, Galns, Galnt1, Gars1, Gask1b, Gatad1, Gdi2, Gimap8, Gli3, Glipr2, Glod4, Glud1, Gmfb, Gnai3, Gnb1, Gnb4, Gng11, Gng12, Gng2, Gng5, Gnl3l,
Gnpda2, Golga7, Golt1b, Gpc4, Gpx7, Gsap, Gspt1, Gstcd, Gtf2f2, Gtse1, Gusb, Gsr, H1f1, H1f4, H2az1, H3-3A, Hars1, Hcls1, Hdgf, Hdlbp, Hif1a, Higd1a, Hint1, Hmgb3, Hmgcr,
Hmgcs1, Hmgn1, Hmox2, Hnrnpa0, Hnrnpab, Hnrnpf, Hnrnpk, Hps3, Hsbp1, Hsd17b12, Hsp90b1, Hspa13, Hspa4, Hspa4l, Hspa5, Hspa9, Hycc1, Hyou1, Iffo2, Ifngr2, Igf1, Igf2r, Igfbp7, Il2rg, Incenp,
Ino80c, Ints14, Ipo11, Ipo5, Ipo9, Iqgap1, Irf8, Itga2, Itga5, Itga6, Itga9, Itgav, Itgb1, Itgb3, Itpripl2, Itsn2, Jak1, Jak2, Jazf1, Jpt1, Jpt2, Katnbl1, Kcne3, Kcnj2, Kctd9,
Kdelr2, Kdelr3, Kdm1a, Mpp1, Kif2a, Kif2c, Kif5b, Kit, Kitl, Klhl4, Knstrn, Kpna1, Kpna2, Kpnb1, Kras, Lama4, Lamb1, Lamc1, Lamp2, Lamtor5, Lancl2, Lap3, Lasp1, Lcorl, Ldha,
Ldlr, Leo1, Lgals1, Lgals9, Lif, Lig1, Lims1, Litaf, Lpar4, Lpp, Lrp11, Lrp8, Lrrc49, Lrrc58, Lrrc59, Lrrc8b, Lrrfip1, Ltv1, Lxn, Lyn, Lypla1, Magi3, Mall, Man1a, Manf,
Map1b, Map2k3, Map4k4, Map4k5, Mapk6, Mapre1, Marcks, Mars1, Mbd2, Mbnl3, Mcam, Me2, Med14, Memo1, Meox1, Mest, Metap2, Mettl9, Mgat4a, Mgat5, Mical2, Micall2, Mindy2, Mlkl, Mmadhc,
Mmp14, Mob1a, Mob3a, Mgat2, Morf4l1, Morf4l2, Mospd2, Mrpl20, Mrpl52, Mrps18c, Msmo1, Msn, Mta2, Mtch2, Mtmr11, Mtmr2, Mtpn, Mxra7, Myadm, Myef2, Myh10, Myl6, Myo1b, Myof, Mzt1,
Naa50, Nab1, Nars1, Ncaph, Nckap1, Ndufb6, Nectin2, Nectin3, Nek2, Nek6, Nes, Nexmif, Nhp2, Nhsl1, Nhsl2, Nid1, Nid2, Nin, Nipa2, Npm1, Npnt, Nras, Nrk, Nrp2, Nsd2,
Nsf, Nsg1, Nts, Nudcd2, Nudt4, Nup205, Nup93, Nus1, Ola1, Ostn, P4hb, Pa2g4, Pafah1b1, Pafah1b2, Pak4, Pals2, Pbrm1, Pcbp1, Pcdhgc3, Pcmt1, Pcyt1a, Pdcd10, Pde4b, Pdgfa, Pdia3,
Pdia4, Pdia6, Pdlim1, Pea15a, Pfkp, Pfn1, Pgam1, Pgk1, Pgm1, Pgm2l1, Pgm5, Pi4k2b, Pik3c2a, Pip4k2b, Pisd, Pitpna, Pitrm1, Pkig, Pkn1, Pkn2, Plau, Plcl2, Plekha1, Plekhg1, Plk1,
Plk4, Plp2, Plpp2, Plppr3, Pls3, Pno1, Pon2, Pon3, Pop4, Ppa1, Ppia, Ppib, Ppic, Ppp1ca, Ppp1r14b, Ppp1r2, Ppp2ca, Ppp2cb, Ppp2r1b, Ppp6c, Prcp, Prdx1, Prdx4, Prelid1, Prep,
Prnp, Procr, Prr5l, Prrg3, Cap1, Psma1, Psma2, Psma3, Psma4, Psma5, Psma6, Psmb1, Psmb7, Psmc1, Psmc4, Psmc5, Psmc6, Psmd1, Psmd12, Psmd14, Psmd2, Psmd6, Psmd8, Ptbp3, Ptchd1,
Ptdss1, Pgf, Ptp4a1, Ptp4a2, Ptpre, Pum3, Purb, Pxdn, Rab10, Rab1a, Rab2a, Rab3gap2, Rab5a, Rab6a, Rab8b, Rabggtb, Rabif, RABL2B, Rad18, Rad21, Rad51ap1, Ralb, Raly, Ranbp1, Rangap1,
Rap1gds1, Rap2a, Rap2c, Rars1, Rassf2, Rbbp7, Rbbp8, Rbm3, Rbms1, Rcc1, Rcor1, Rdh11, Rell1, Rhbdl2, Rhoa, Rhoc, Ripk3, Rnf11, Rnf122, Rnf4, Rnps1, Rock2, Rpl10, Rpl36al, Rpl39,
Rps2, Rps27a, Rps27l, Rps6ka3, Rsu1, Rtn4, Rtraf, Rundc3b, Rwdd1, S100a10, S100a11, Sacs, Sanbr, Scamp5, Scara3, Sdcbp, Sdf2l1, Sdk1, Sec11a, Sec14l2, Sec23a, Sec23b, Sec24d, Sec61a1, Sec61b,
Sec61g, Sele, Selenof, Selenon, Sem1, Sema6d, Senp6, Septin10, Septin11, Septin2, Septin4, Septin7, Septin8, Serpine1, Serpinh1, Set, Setd3, Sf3b6, Sfr1, Sfxn1, Sgms2, Sgpl1, Sh2d5, Sh3bgrl, Sh3glb1,
Sh3pxd2b, Shc1, Shoc2, Slc12a2, Slc22a4, Slc25a3, Slc25a5, Slc30a4, Slc35a3, Slc35b1, Slc39a6, Slc40a1, Slc7a5, Slc7a7, Smad1, Smad2, Smc1a, Snap23, Snd1, Snn, Snrpb2, Snrpd1, Snrpe, Sntb2, Snx12,
Snx6, Snx7, Soat1, Sparc, Sparcl1, Spata13, Spata6, Spats2, Spcs1, Spred3, Sqle, Srgap1, Srp9, Ssb, Ssr1, Ssr2, Ssr3, St3gal5, Rp2, Stk32c, Strap, Stt3a, Stt3b, Stx12, Stxbp6,
Sub1, Surf4, Suv39h2, Syap1, Syncrip, Tacc3, Tada1, Tagln2, Tars1, Tax1bp3, Tbca, Tbcb, Tbrg1, Tcaf2, Tceal8, Tceal9, Tcf7l2, Tcp1, Tdg, Tes, Tex2, Tfdp1, Tfg, Tfpi2, Thbs1,
Thyn1, Timp1, Tiprl, Tlcd4, Tll1, Tlr4, Tm9sf3, Tma7, Tmed2, Tmem165, Tmem255a, Tmem256, Tmem258, Tmem263, Tmem47, Tmem65, Tmsb10, Tmsb4x, Tmtc3, Tmx3, Tmx4, Tnc, Tnfaip1, Tnfaip8l1, Tnfrsf9,
Tnks2, Tns3, Tor1aip2, Tpm3, Tpm4, Tpp2, Tppp, Tram1, Tram2, Trip12, Trpc6, Tspan18, Tspan2, Tspan6, Tspan8, Ttc9, Tuba1a, Tuba1b, Tuba1c, Tubb4a, Tubb6, Tusc3, Twf1, Txn1, Txndc17,
Txnrd1, Tyms, Uba1, Ube2c, Ube2g1, Ube2j1, Ube2l3, Ube2n, Ube2r2, Ube2z, Ubqln1, Ubxn2a, Uchl1, Uck2, Ufc1, Ufm1, Ugcg, Ugdh, Ulbp1, Upp1, Uqcrb, Uso1, Usp14, Usp39, Usp48,
Usp9x, Uxs1, Vamp3, Vash1, Vasp, Vcan, Vcl, Vcp, Vdac1, Vdac2, Vdac3, Vim, Vma21, Vmp1, Vps36, Vwa1, Wdr1, Wdr62, Wsb2, Wwtr1, Xbp1, Xtbd1, Ybx3, Yeats4, Yipf5,
Ykt6, Ypel2, Ywhab, Ywhae, Ywhag, Ywhah, Ywhaz, Zbed4, Zbtb18, Zdhhc15, Zdhhc21, Zdhhc5, Zeb1, Zfp185, Zfp207, Zfp28, Zfp57, Zfp91, Zfr, Zmpste24, Zwint

Down-regulated or lower (922):
Alpk3, Slc5a6, Fbxo32, Stra6, Ldhd, Asb14, Gpr155, Idnk, Islr, Jam3, Lmod1, Gucy1b1, Setd1b, Erbb3, Ccdc141, Mri1, Klf3, Rxrg, Slc12a7, Snx32, Afap1l2, Nutf2, Dll1, Ift172, Lgals4,
Slco2a1, Fndc9, Coq8a, Klhl31, Prxl2b, Grip2, Snx20, Duox2, Klhl5, Hlf, Dgkb, Cnnm2, Crebl2, Hectd4, Proser2, Grk3, Casz1, St6galnac3, Rapgef4, Fndc5, Adprhl1, Prpf40b, Ucp3, Il33, Miga2,
Ankrd33b, Slc4a3, Hlcs, Nthl1, Marchf9, Cys1, Srgn, Fbxo44, Ablim2, Pygm, Misp, Armc2, Etfrf1, Slc6a6, Stox1, Slc37a1, Ttn, Smyd1, Rps6kl1, Cimap1b, Kcnc3, Adra2c, Col4a4, Tmem140, Notch2,
Tnfrsf1b, Inpp4b, Mylk3, Col4a3, Popdc1, Myo5b, Tnnt2, Alpl, Zgpat, Tk2, Bphl, Mylk4, Mnmip1, Elmo3, Sgsm2, Evc, Robo2, Abca2, Chrm2, Dock9, Crtc1, Plpp3, Ccn3, Arhgap10, Kmt2c,
Trim63, Ppp1r12b, Mn1, Ushbp1, Pacsin3, Frem2, Rem1, Plekhn1, Podn, Podxl, Lmod3, Irag2, Cxcr5, Dmpk, Insr, Cabp1, Fgf13, Sox6, Mccc1, Ppargc1b, C1qtnf7, Mtfp1, Ctso, Amt, Ebf1,
Txlnb, Spmip4, Arap1, Ivd, Ntng2, Ccr10, Garem1, Lurap1, Mypn, Slc27a1, Lrp4, Akap8l, Fyco1, Kcnj3, Dipk2b, Filip1, Id1, Igfbp6, Sh3bgr, Lrrc3, Dennd6b, Gcdh, Klhdc1, Cyp2u1, Cyp27a1,
Myoz2, Aqp11, Itih5, Kifc2, Ankrd9, Neb, Bbs2, Shtn1, Myl3, Ikzf3, Tmtc1, Nrip2, Myocd, Usp20, Gaa, Spice1, Wars1, Ret, Atp1b2, Gas6, Smad9, Tmod1, Tef, Fcmr, Bank1,
Ecm2, Fmo2, Scn4b, Mturn, Mybpc3, Actr3b, Fcgrt, Ky, Macrod1, Akap1, Gipc3, Tcf23, Gpr157, Whrn, Zmym6, Kcnn3, C5ar2, Lmcd1, Plscr5, Ehbp1l1, Cd46, Nkx2-5, Pkhd1l1, Irx4, Mpped2,
Kcnd2, Zfp629, Plce1, Xdh, Sord, Ip6k3, Adss1, Sytl2, Itgb7, Ppm1l, Spred2, Slc38a11, Cdk19, Tnfrsf11a, Calml4, Kank2, Tbc1d17, Appl2, Nebl, Syngr1, Kcnj5, Tmc5, Adcyap1r1, Sec31b, Actc1, Tmie,
Clasrp, Chrdl1, Lpin1, Impact, Heg1, Cacna1h, Fmnl1, Tmem245, Sema4b, Agtrap, Atg9b, Itga10, Wscd1, Trib2, Cbx7, Nhlrc1, Hey2, Rasgrf2, Cacna1c, Adamtsl4, Nxpe4, Stmn2, Rab6b, Svip, Fign,
Syne2, Fbxo31, Gal3st3, Dixdc1, Fmo5, Grm1, Ache, Drc8, Corin, Myrip, Sun1, Phactr1, Rasgrp2, Lrrc32, Cap2, Fmo1, Id2, Camk2g, Rhpn2, Cd247, Ank3, Nqo1, Rasd2, Kcnb1, Ptprj,
Mettl25b, Slc12a8, Map3k5, Prodh, Pltp, Eef2k, Arl4d, Ltbp4, Mark1, Slitrk6, Rcan2, C1qtnf2, Pdk2, Lrrc39, Exoc3l2, Dennd11, Flt3l, Ppara, Arhgap20, Sema3c, Dcp1b, Hrk, Cacnb2, Cox7a1, Ripply3,
Adra1b, Hs1bp3, Mcc, Sema3b, Cfap74, Wdsub1, Trim65, Khk, Pnpla7, Ypel3, Sstr4, Gprasp2, Ppfibp2, Ttc7, Prickle2, Txnip, Pnck, Lrrc2, Dock10, Trdn, Ptprr, Adcy9, Gper1, D2hgdh, Mb,
Syt2, Plin5, Eeig1, Tdrd12, Cd226, Idua, Abcc4, Fbxo22, Rbfox1, Per3, Plscr2, Rora, Cd274, Tgfb2, Arhgef25, Srms, Slc2a4, Dtx3, Pcsk6, Ccl27a, Tesc, Patj, Sh3bp1, Klk7, Synj2,
Ppif, Map3k1, Lrrc17, Echdc2, Prob1, Snca, Cox6a2, Map2, Rasa4, Cd19, Coa8, Mreg, Ring1, Pcsk5, Jam2, Igsf9b, Acvrl1, Sbk1, Slc25a34, Il15ra, Gucy1a1, Acacb, Vegfb, Mical3, Kcnt1,
Mlycd, Ogdhl, Or51e2, Cbfa2t3, Fam174b, Thbd, Pln, Perm1, Apobec2, Slc25a42, Pfkm, Dgat2, Fabp3, Cngb1, Dhrs3, Nr1d2, Arhgef15, Fam13c, Med12l, Kcnj12, Hk2, Bmx, Obsl1, Fam110b, Kcna2,
P4htm, Ddit4l, Mlip, Nod2, Pptc7, Shroom1, Flvcr2, Dennd1a, Eepd1, Rnf167, Sult2b1, Rgs5, Dram2, Stard8, Megf9, Anks1, Rap1gap, Clmn, Fsd2, Fam219b, Adcy5, Meis1, Bag5, Kcnh2, Fgfr3,
Kctd12, Srl, Tnxb, Tspyl5, Trim54, Fam32a, Tent5c, Tdrp, Net1, Aif1l, Grk1, Zfp385c, Ephx1, Lynx1, Asb10, Lrrc18, Sack1g, Chchd10, Prelp, Alas2, Kdr, Sybu, Scrn1, Cdkn1c, Gpam,
Snta1, Lmntd1, Ripor2, Arl15, Il2ra, Gnao1, Pik3c2b, Acrbp, Abhd14b, 6430548M08Rik, Entpd1, Obscn, Myom3, Cers4, Gzmm, Usp2, Dipk1b, Ctsf, Fhl2, Wnk4, KIAA1217, Cd79a, Dcdc2b, Rhbdl3, Zfta,
Akap6, Trim11, Angpt1, Plgrkt, Sgca, Irf4, Ppp1r3a, Unc45b, Erln, Vldlr, Adck2, Dynlt4, Hrc, Zbtb47, Lfng, Lama3, Rasl12, Rin2, Alox12, Fam110a, Prkaa2, Dspp, Sema6c, Clic5, Epm2a,
Vegfc, Nherf2, Tuba8, Bcl7a, Mob3b, Des, Smyd3, Ms4a2, Trerf1, Clip4, Cavin2, Rassf10, Ckm, Cd200, Nalcn, Slc25a19, Smco4, Klhl24, Slc29a4, Itga7, Ndrg2, Pir, Josd2, Armc9, Sgcd,
Ckmt2, Fto, Prrt4, Ctnna3, Ass1, Hacd4, Tnfaip8, Mrgpre, Akap8, Rcor2, Pitpnm3, Aldh6a1, Sirt5, Tom1l2, Trpv1, Snx29, Hhatl, Rogdi, Cd22, Hrh2, Hyal1, Palld, Mtus2, Mapkapk3, Ccpg1,
Nme3, Astn1, Cacna1g, Lbh, Lsmem2, Trpc3, Bcl9, Setbp1, Atp2b2, Eef1a2, Sort1, Ppp1r14c, Jph2, Dennd2c, Fam193b, Nck1, Plag1, Thrb, Trim72, Tbc1d2b, Nog, Rorc, Tnrc6c, Efnb3, Gpr20,
Cyp19a1, Pde4c, Smim5, Tcea3, Casq2, Ciita, Myh11, Mllt6, Fhod3, Krabd3, Rbm20, Myadml2, Wfdc1, Ddb2, Gpr137b, Plekha6, Plaat3, Sfxn5, Cobl, Sned1, Tnni3, Nrbp2, Bche, Cd24a, Smim14,
Wnt2, OR51C1, Inka2, Fgf1, Wnt9b, Dnm3, Stap1, Pcmtd2, Ly6d, Hspb7, Tmem44, Zfp536, Stk26, Slc30a1, Ccdc166, Chlsn, Tle2, Lrrn3, Hadh, Cacna1i, Gpr17, Cysltr1, Lrrk1, Rpl3l, Dbp,
Coq10a, Prickle1, Egfl8, Cd40, Atp2a2, Atp6v0e2, Arhgef3, Klhl38, Cyyr1, Cd74, Iqsec2, Irx3, Cpxm2, Cyp1a1, Nipal3, Tek, Cfb, Prom1, Itih4, Smpdl3a, Ccdc159, Gstk1, Chmp4c, Asb2, Ak1,
Akap7, Fbxo40, Rbm24, Sulf1, Cped1, Tmem201, Syne1, Acaa2, Tmem38a, Zkscan7, Icosl, Slc50a1, Ahr, Kif13b, Cdh23, Afg1l, Bhlhe41, Cep85l, Mapt, Fam117a, Arhgef10, Pik3r2, Gpsm1, Rgs6, Phf1,
Usp11, Lancl1, Fcrla, Klhl33, Aqp7, Nxpe2, Mamdc2, Rgma, Art1, Pip5k1b, Nudt12, Ramp3, Clstn1, Phyhip, Eps8l2, Fitm2, Trim7, Plin4, Mthfsd, Plscr4, B4galt4, Lrtm1, Crispld1, Ptpn3, Bmpr2,
Ank1, Rnf128, Stk38, Hfe, Zfp106, Kcnip2, Sgpp2, Tm6sf2, Tspyl4, Pcmtd1, Prkg2, Gpr22, Myh7b, Nuak1, Aldh5a1, Dnase2a, Mib2, Slc52a3, Phc3, Pde7b, Sema5a, Crhr2, Klhl30, Ipo8, Carns1,
Popdc2, Kifc3, Arhgef9, Col13a1, Efr3b, Mlxipl, Ccdc3, Sidt1, Rassf9, Intu, Ryr2, Scn5a, Kcnj11, Usp13, HLA-DQA1, Hcn4, Tspan11, Pi16, Mov10l1, Gstt1, Nsun5, Cluh, Crebrf, Sema6a, Tmigd1,
Dtna, Nt5c1a, Myh6, Cytl1, Wnk2, Magi2, Tlcd3b, Psmb10, Sh3rf2, Rap1gap2, Mr1, Arhgap4, Mfhas1, Hspb6, Nrg4, Rnf207, Trpm4, St6galnac2, Art3, Metap1d, Synpo2, Cmya5, Irs1, Runx1t1, Ccdc28a,
Als2cl, Smad7, Ptprb, Glul, Acss1, Cd79b, Ccbe1, CCL21, Plxnb1, Slc25a23, Cux2, Hjv, Dock6, Neo1, Iqsec1, Ncald, Ldhb, Kank4, Enpp3, Grb14, Gulp1, Cxxc4, Itprid2, Fez1, Plxdc1,
Hdac11, Klk10, Asb11, Prg4, Sox13, Ccm2l, Zfp316, Myom1, Entrep1, Ssh2, Adam22, Cimip2a, Rbm38, Kazald1, Pkn3, Prune2, Marveld1, Homer2, Cxcl12, Lsr, Nfatc2, Lmbr1, Tcap, Paqr5, Lrrc15,
Fn3k, Art5, Pnkd, Plcb1, Nr3c2, Pax5, Fxyd1, Sgcg, Arhgef10l, Vps13d, Ybx2, Gpc1, Pdzd2, Ptgs1, Fbln2, Rhot2, Fbln5, Paqr9, Pgam2, Srpk3, Sbsn, Lrrc10, Ppargc1a, Plp1, Kcnk3,
Ciart, Fitm1, Klk8, Cyfip2, Lifr, Slc4a4, Myo18a, Eml6, Cpt1b, Tln2, Kcna6, Sptb, Cntn2, Cds2, Pik3ip1, Jrk, Smco1, Slc48a1, Acad10, Spring1, Ptprs, Tmem100, Phospho1, Magix, Slc44a2,
Dlc1, Hdac9, Eif4ebp2, Epha4, Ctnnal1, HLA-DOB, Rassf3, Irag1, Axin2, Cdh19, Lyrm9, Abcd2, Morn2, Scn4a, Smarcd3, Syt7, Sspn, Bicral, Ttc38, Pak6, Tm7sf3, Myl2, Atp2a3, Myh7, Qtgal,
Ldb3, Actn2, Fut8, Adamts10, Aspa, Serac1, Ca7, Speg, Arhgef18, Adamtsl1, Zbtb46, Trpv4, Ebf4, Rragd, Adam11, Parm1, Cntnap1, Coro6, Enpp5, Eno3, Tmem94
